Organism: Rattus norvegicus
Source: Enrichr library DrugMatrix
Set type: genes differentially expressed in rat or human cells and tissues after a compound
Resource: https://ntp.niehs.nih.gov/drugmatrix/

Up-regulated or higher (380):
Abcb11, Acaa1b, Acaca, Acly, Acp2, Acss2, Acy1, Adh1c, Adora3, Adsl, Ahcy, Akap17a, Alad, Aldh3a2, Amfr, Ankrd13c, Apeh, Apoa1, Apoa2, Apoa5, Apoe, Arhgef19, Arl1, Arl2bp, As3mt,
Asgr2, Aspg, Atg12, Atp1b1, Atp5f1a, Atp5f1c, Atp5f1d, Atp5mc1, Atp5pb, Atp5po, Atraid, Avpr1a, Babam2, Bmp1, Btbd2, Bud31, C13h1orf115, C3, C4bpb, C5h1orf174, C5l1, C9, Carhsp1, Cbs, Ccs,
Cd63, Cd74, Cdc50a, Cdk19, Ces1e, Cfap20, Chd7, Chka, Chmp5, Chordc1, Chst10, Churc1, Cideb, Cisd1, Cisd3, Clec4f, Clns1a, Clta, Cnot10, Cnppd1, Col4a1, Comt, Comtd1, Cope, Cops4,
Cops6, Cops9, Copz1, Copz2, Cox14, Cox19, Cox7a2l, Cox7b, Cp, Cr1l, Ctsf, Cyp1a2, Cyp2a2, Cyp2c22, Cyp51, Cyp7a1, Dcph1, Dcxr, Ddx24, Depp1, Dgat1, Dhrs11, Dhrs3, Diaph1, Dnajc15,
Dnpep, Dpp4, Dynll2, Ebp, Echdc1, Eef1b2, Eef1g, Eef2, Egfr, Eif2s1, Eif3g, Eif3h, Eif5, Eif5b-ps1, Emc3, Enc1, Enpp3, Entpd4, Esd, Etfb, Ethe1, Exosc5, F10, Fads2, Fah,
Fahd2a, Fam32a, Fam98a, Fasn, Fbxw5, Fcgrt, Fdft1, Fetub, Fmo5, Ftcd, G6pc1, Gabarap, Gbe1, Gcgr, Gck, Gckr, Gjb1, Glrx3, Glul, Gmppa, H1f0, Haao, Hexa, HIST1H4B, Hmga2,
Hmgcs1, Hmgn1, Hp, Hsd17b10, Hsd17b2, Hsd3b7, Hspa8, Hspe1, Hypk, Ibsp, Ifrd1, Igfbp2, Ilk, Ip6k1, Itih4, Itpa, Kdelr1, Khk, Klc1, Klf9, Klkb1, Lamp1, Laptm4b, Lcat, Lhpp,
Lman1, Lmbrd1, LOC679725, Lrp1, Ltap1, Lypla2, Macrod1, Mat1a, Med20, Mgmt, Micos10, Mkln1, Mogs, Mpnd, Mpst, Mrpl15, Mrpl27, Mrpl28, Mrpl30, Mrpl42, Mrps14, Mrps16, Mrps33, Mrps35, Mrps7,
Msmo1, Msrb1, Mst1, Mtarc1, Mtarc2, Mterf4, Mvd, Mvk, Nap1l4, Napa, Naxd, Ncln, Ndufa3, Ndufa5, Ndufb5, Ndufb7, Ndufs7, Nedd8, Nfe2l2, Nlgn2, Nme1, Nme2, Nob1, Nomo1, Nop53,
Nop9, Nr1h4, Nsdhl, Nsmf, Ntmt1, Os9, Osgin1, Pacc1, Pah, Pbld1, Pcolce, Pcyt2, Pdcd2, Pdlim5, Pemt, Perp, Pfdn1, Pfdn5, Pfkfb1, Phb2, Phlda3, Pi4ka, Pigr, Pkdcc, Pklr,
Plbd2, Plcg1, Plin3, Plk2, Plpp5, Pmpca, Pmvk, Pold4, Pon1, Pop5, Ppdpf, Ppp1r14a, Ppp2cb, Prdx4, Prodh2, Psma5, Psma6, Psmb4, Psmb7, Psmc1, Psmc5, Psmd2, Psmd4, Psmd5, Psmd6,
Puf60, Pxmp2, Rack1, Raly, Rarres2, Rbbp7, Rbis, Rbp1, Rcbtb2, Reep6, Retsat, Rexo2, RGD1561181, RGD1563521, RGD1565157, Rnase4, Rnaset2, Rnf181, Rpl10, Rpl10a, Rpl12, Rpl23, Rpl29, Rpl32, Rpl6,
Rps10, Rps11, Rps15, Rps17, Rps19, Rps20, Rps3a, Rps5, Rps6, Rps8, Rpsa, Rrbp1, Rtcb, S100a16, Samm50, Sdc2, Sdhb, Secisbp2l, Selenof, Septin9, Serpina11, Serpina3c, Sert1, Sf3b3, Sft2d1,
Slc22a1, Slc22a18, Slc22a7, Slc25a10, Slc38a3, Slc50a1, Slco2b1, Smad5, Snrpel1, Son, Sparc, Srrm2, Ssx2ip, St3gal6, Stard10, Stx5, Sub1, Sult1a1, Swi5, Tacr1, Tars1, Tbca, Tcp1, Timcc, Timm10,
Timm8a1, Tmed9, Tmem14c, Tmem256, Tob2, Trap1, Trappc6a, Trim28, Tsku, Ttn, Txndc15, Ube2l6, Ubl3, Ubl4a, Ubxn6, Uqcrh, Urah, Urod, Use1, Usp3, Utp3, Uxt, Vdac3, Wbp1l, Wdr1,
Wdr18, Wdr83os, Wfdc2, Zfand6, Zfp142

Down-regulated or lower (220):
Aadat, Abcf2, Abhd14b, Acaa2, Acadl, Acadm, Acat1, Acox1, Acsl1, Adhfe1, Adi1, Ak3, Akr1d1, Akr7a3, Alb, Amacr, Aox1, Apcs, Apoc1, Arf4, Tat, Atp5mc3, Atp6v1a, Azgp1, Baat,
Bckdhb, Bkgd, Bri3, Bzw1, C1qc, C4bpa, Ca3, Canx, Cavin3, Ccl6, Cd302, Cdh1, Cdo1, Cept1, Ces1c, Cfi, Cltc, Clu, Cmpk1, Cpb2, Cpeb4, Creg1, Crem, Cstb, Ctsc,
Cyb5a, Cycs, Cyp2c11, Cyp2e1, Cyp3a18, Cyp3a23-3a1, Dao, Ddx42, Decr1, Dgat2, Dhrs1, Dhtkd1, Dio1, Dnase1l3, Dpyd, Dram2, Dstn, Echs1, Ehhadh, Enpp2, Ephx1, Fabp1, Fabp7, Fads1, Fbp1,
Fbxw11, Fcna, Fgb, Fkbp11, Fmo1, G0s2, Gc, Gclm, Gdi2, Gfm1, Gk, Gls2, Gnpnat1, Grpel1, Gsta2, Gstm1, Gsta3, Gstt3, Gucy1b2, Hacl1, Hadh, Hadhb, Hao2, Hprt1, Hrg, HSD3B,
Id3, Insig2, Isca2, Itih3, Itm2c, Ivd, Jade1, Kat2b, Kcna2, Pnp, Kynu, Lamp2, Ldha, Ldhal1, Mal2, Manf, Map2k5, Marchf6, Mcee, Mdfic, Mdh2, Mgat4b, Mgst1, Mpc1, Mrfap1,
Mrpl18, Mrpl9, Mrps11, Mrps31, Mrps5, Mtch2, Mtus1, Ndst2, Ndufb10, Nedd4, Nfib, Nipsnap1, Nipsnap3a, Nnt, Npm1, Nrep, Orm1, Otc, Pabir1, Pcbp1, Pck1, Pdia4, Pdia5, Pecr, Pgrmc1,
Plg, Pon2, Ppa1, Ppif, Ppp1r3c, Prdx1, Prkd3, Proc, Prph, Psma1, Psma2, Psmb3, Pttg1ip, Rab11a, RGD1565889, Rheb, Rida, Rmdn3, Rnf5, Sdf2l1, Selenop, Serp1, Serpina3m, Serpina3n, Serpind1,
Serping1, Slc10a1, Slc25a30, Slc27a2, Slc2a2, Slc40a1, Slc66a2, Slco1a1, Smim14, Snx24, Snx3, Sod2, Spcs3, Spp2, Stac3, Stmp1, Sult1e1, Sult2a1, Timm23, Tm4sf4, Tmed2, Tmed7, Tmem147, Tmem176a, Tmem50a,
Tmem97, Tpt1, Tram1, Tspan12, Tst, Txn1, Txnip, Ube2b, Ugp2, Ugt2b15, Uso1, Usp7, Vegfa, Vkorc1, Vtn, Xpo7, Yipf1, Zeb1, Zfp36l1

Set: Cycloheximide-0.25 mg/kg in Water-Rat-Liver-5d
